Organism: Homo sapiens
Source: Enrichr library LINCS L1000 Chem Pert Consensus Sigs
Set type: genes differentially expressed after treatment with a drug or compound
Resource: https://maayanlab.cloud/sigcom-lincs/#/Download

Up-regulated or higher (244):
IGFBP5 TGFBI STAP1 BAALC IFI16 PLPP3 EMC7 PLEKHJ1 SCD5 VCAM1 SERPINB6 SIRT3 COLEC12 TCF12 LAMA4 TUBB2B CRAT CD53 EMC3 WBP1L OSBPL9 IGLL1 SLC47A1 PTPRG MAPK13
TSPAN5 TBC1D9 ABCG2 AUTS2 FEZ2 IGFBP6 MFAP2 ODC1 EIF5A MS4A1 VSNL1 GPC4 TMSB15A MRPS16 SIX1 TWIST1 ASTN2 OPHN1 INSR LRRN3 CD200 P3H2 ID4 NETO2 CHST15
STK3 CCNG2 COL1A2 RNH1 RETREG3 HEY1 STMN2 WLS MTERF3 ARG2 RAG1 THY1 SNAP25 STC2 BACH2 ISG15 TCL1A UBA7 SERINC5 BMP7 PRDX2 BMI1 APOD CCNE2 F13A1
PSAT1 ITGA6 SDC3 PPARG TLE4 TNFSF10 TNC COA3 SCUBE2 BCAT1 SERHL2 LRRC17 SLC35A3 TCFL5 AHNAK HOXB7 P4HA2 CSRP2 AP2B1 SC5D OSR2 CSGALNACT1 MET RGS4 MAGED2
CDC20 HOXC6 RAB13 PLEKHO1 BLNK IFT57 ELP1 SPOCK1 NELFE OSBPL10 SEMA3A IFIT1 CNPY3 SDC1 CTSB WDR6 STK32B SEC62 REEP1 FXR1 PBXIP1 EMILIN1 RASL11B EIF5B MX1
USP7 PAF1 ZNF423 KIF20A CYP1B1 EEF1D CCL20 GOLM1 LEF1 PTN CEMIP FSD1 FBN2 GPC3 CHEK1 HOXC10 CIAO3 CNTNAP2 ENOPH1 IRF1 SCRG1 ALDH1A3 GJA1 FST MDK
PTGER3 KRAS RETREG2 PDGFRA BCL2 COPZ2 PRKAG2 CALB1 TGFBR2 VTCN1 HILPDA NEFM SGPL1 ERP29 NID2 ZNF160 RAD23B LPAR1 MPPED2 PLCL1 SLC15A2 CD9 A2M CDS1 TMT1A
EFNA1 SLC35A5 ATP1B3 SHC1 VPREB3 ATG3 ANGPT1 MAB21L2 GTF2H3 SYT1 BCL11A BACE2 PHKG2 ZNF721 PCK1 ACTL6A PEG3 SOX11 CXCL14 NRIP3 INTS13 LEPROT ADD3 TIAM1 NTS
ROBO1 AUH ERGIC2 IL7R STT3A IFIT3 SLIT2 NEFH YPEL5 COL3A1 RERE PTCH1 NFKB2 STOM UCHL1 FKBP14 NME4 FUS PNMA8A PF4 ARID5B PIK3IP1 VPS28 SSBP2 FOXJ3
DPYSL3 GAP43 FIS1 PTDSS1 SELENOP PCOLCE CHEK2 PCCA DEPTOR IFI6 OLFML3 ASS1 ITFG1 STAT1 STUB1 GPX7 WDR45 LTB ST6GAL1

Down-regulated or lower (250):
SIK1, ELF5, FAH, PHACTR2, KRT13, ZIC1, TASP1, ZFP36L1, TACSTD2, ALOX5AP, PON3, MCAM, SOX9, POLR1C, CPB1, KRT7, CRISP3, TBC1D8, CTSH, OGFRL1, NPAS2, ZCCHC2, GALC, OCA2, TNNC1,
LSM5, NAMPT, IKBKB, TYRP1, ATF3, IDO1, MYH2, TESK1, STAP2, SNRPF, LY6H, STEAP3, NOP16, CHRDL1, PARVB, PAX6, TRIAP1, THAP11, CYP3A5, WASHC4, MSN, PTGER4, SRSF1, RITA1, HSPA8,
LCP1, MAP7, PITPNC1, GRAMD4, PDK3, RAB17, PITX1, CHPT1, MYOT, SLC7A5, S100A14, PLXNC1, MUC5B, MYOF, PRELP, TMPRSS3, FBLN5, GABRP, SLPI, TCN1, THBS1, TSPYL5, HSD17B2, RAD9A, LGALS2,
OSBPL3, RAB38, PIK3R1, DNPH1, DPYSL2, MTUS1, S100A8, PRR7, DMTF1, KLF4, KRT8, MYL2, DSTN, CNR1, MGLL, SSH1, AP1S2, REC8, MCTP1, DAPK1, CYCS, ZNF185, COMT, KRT14, ARHGAP29,
NHERF1, SERPINB5, TRIB2, CD36, FHOD1, ITM2A, MYRF, PFN1, DPYD, FOS, GALNT3, GRB10, DAP, ANXA3, FAS, SMPDL3A, TOB1, TPD52L1, SLC39A8, FKBP5, FCGBP, WDR7, TLK2, SH2B3, SLC43A3,
LTF, MAPKAPK5, TNIP1, BID, SPRY2, HDAC6, TCIM, HLA-B, CCN1, RUNX3, BCL2A1, PLEKHB1, NUAK1, ATP2A3, MREG, JAG1, SPRY1, FBXL12, PDE2A, PPP1R16B, IL32, DHRS2, OLFML2A, TNFAIP2, SPINK1,
NOS3, HNRNPA1, NEDD9, PODXL, CLTB, FTH1, HLA-DQA1, PIGB, VNN1, GCN1, CLDN10, CSTA, KCTD14, FBXO21, ITGAE, MYBPC1, EDEM1, SLC19A2, RAB25, PRKX, PHF10, CENPB, DNAJC12, KCNN4, TPBG,
MXRA5, IL18, PRODH, ADNP2, LYPLA1, ACTN1, PFKL, FXYD1, HOPX, MLPH, PLK2, KRT19, CEBPB, SIRPA, MGST2, MSLN, PRKAR2B, DTX4, ADH1B, TPCN1, NSDHL, NOP56, PHLDA1, FCHO1, ITGB4,
FGFR3, SERPINE1, MAPK6, PCSK1, CD70, RHOF, CTSE, PIEZO1, PRKCH, BHLHE40, MRPL4, CRYAB, IRS2, FOSB, ADARB1, PCNA, S100P, TNFRSF25, MARCKSL1, PLIN2, ELF3, DUSP2, CHKA, PPL, ADAM8,
DPT, PMP22, TYMS, SRD5A1, CAST, PNMA2, NISCH, PLCXD1, CHN2, CDH1, SLC75A1, SNRPB, NR2F1, GPX3, SMURF2, RIPK4, SH3BP5, FLNA, DGKZ, MMP7, CPA3, CHI3L2, DENND2D, FASN, FKBP1A

Gene list: Decamethonium
